Organism: Homo sapiens
Source: Enrichr library LINCS L1000 Chem Pert
Set type: genes differentially expressed after treatment with a drug or compound
Resource: https://clue.io/

Up-regulated or higher (105):
- AAGAB (alpha and gamma adaptin binding protein)
- ABCE1 (ATP binding cassette subfamily E member 1)
- ADA (adenosine deaminase)
- ADAMTS8 (ADAM metallopeptidase with thrombospondin type 1 motif 8)
- ADCY9 (adenylate cyclase 9)
- ALDOC (aldolase, fructose-bisphosphate C)
- ANK1 (ankyrin 1)
- APOA1 (apolipoprotein A1)
- APOC4 (apolipoprotein C4)
- APOD (apolipoprotein D)
- APOE (apolipoprotein E)
- APOL5 (apolipoprotein L5)
- APOOL (apolipoprotein O like)
- ARHGAP19 (Rho GTPase activating protein 19)
- ASGR2 (asialoglycoprotein receptor 2)
- ATF4 (activating transcription factor 4)
- ATOSB (atos homolog B)
- ATXN1 (ataxin 1)
- BABAM2 (BRISC and BRCA1 A complex member 2)
- BBIP1 (BBSome interacting protein 1)
- BIRC5 (baculoviral IAP repeat containing 5)
- CADM4 (cell adhesion molecule 4)
- CCR1 (C-C motif chemokine receptor 1)
- CD24 (CD24 molecule)
- CD4 (CD4 molecule)
- CD84 (CD84 molecule)
- CDKL3 (cyclin dependent kinase like 3)
- CFAP68 (cilia and flagella associated protein 68)
- CLCNKB (chloride voltage-gated channel Kb)
- COCH (cochlin)
- COPS7B (COP9 signalosome subunit 7B)
- COX7C (cytochrome c oxidase subunit 7C)
- CST6 (cystatin E/M)
- CUL4B (cullin 4B)
- DPYSL4 (dihydropyrimidinase like 4)
- DTX2 (deltex E3 ubiquitin ligase 2)
- FGA (fibrinogen alpha chain)
- FZD2 (frizzled class receptor 2)
- GABRA6 (gamma-aminobutyric acid type A receptor subunit alpha6)
- GART (phosphoribosylglycinamide formyltransferase, phosphoribosylglycinamide synthetase, phosphoribosylaminoimidazole synthetase)
- GJB5 (gap junction protein beta 5)
- GLO1 (glyoxalase I)
- GLRX (glutaredoxin)
- GNG5 (G protein subunit gamma 5)
- GP2 (glycoprotein 2)
- GRK6 (G protein-coupled receptor kinase 6)
- HAX1 (HCLS1 associated protein X-1)
- HBB (hemoglobin subunit beta)
- HERC6 (HECT and RLD domain containing E3 ubiquitin protein ligase family member 6)
- IFI44L (interferon induced protein 44 like)
- IFNA14 (interferon alpha 14)
- IFNA16 (interferon alpha 16)
- IFNW1 (interferon omega 1)
- IGF2R (insulin like growth factor 2 receptor)
- IGFALS (insulin like growth factor binding protein acid labile subunit)
- IGLL1 (immunoglobulin lambda like polypeptide 1)
- IGSF3 (immunoglobulin superfamily member 3)
- IPPK (inositol-pentakisphosphate 2-kinase)
- IQCH (IQ motif containing H)
- ITIH4 (inter-alpha-trypsin inhibitor heavy chain 4)
- KCND3 (potassium voltage-gated channel subfamily D member 3)
- KCNJ3 (potassium inwardly rectifying channel subfamily J member 3)
- KCTD14 (potassium channel tetramerization domain containing 14)
- KERA (keratocan)
- KIAA0894
- KLHL27 (kelch like family member 27)
- KLK13 (kallikrein related peptidase 13)
- L1CAM (L1 cell adhesion molecule)
- LHCGR (luteinizing hormone/choriogonadotropin receptor)
- LOC100507619
- MAP4K1 (mitogen-activated protein kinase kinase kinase kinase 1)
- MSX1 (msh homeobox 1)
- NOS2 (nitric oxide synthase 2)
- NOX1 (NADPH oxidase 1)
- NPM1 (nucleophosmin 1)
- NR3C1 (nuclear receptor subfamily 3 group C member 1)
- NR3C2 (nuclear receptor subfamily 3 group C member 2)
- NRP1 (neuropilin 1)
- NRSN2 (neurensin 2)
- OR10J1 (olfactory receptor family 10 subfamily J member 1)
- P2RY2 (purinergic receptor P2Y2)
- PIN1P1 (peptidylprolyl cis/trans isomerase, NIMA-interacting 1 pseudogene 1)
- PRPSAP2 (phosphoribosyl pyrophosphate synthetase associated protein 2)
- PRRC2C (proline rich coiled-coil 2C)
- PWP1 (PWP1 homolog, endonuclein)
- QPCTL (glutaminyl-peptide cyclotransferase like)
- RADX (RPA1 related single stranded DNA binding protein, X-linked)
- RETREG2 (reticulophagy regulator family member 2)
- RETSAT (retinol saturase)
- RPS2 (ribosomal protein S2)
- SHTN1 (shootin 1)
- SIRT3 (sirtuin 3)
- SLC13A4 (solute carrier family 13 member 4)
- SLC1A4 (solute carrier family 1 member 4)
- SPP1 (secreted phosphoprotein 1)
- SRCAP (Snf2 related CREBBP activator protein)
- TAF1D (TATA-box binding protein associated factor, RNA polymerase I subunit D)
- TCTA (T cell leukemia translocation altered)
- TGFB2 (transforming growth factor beta 2)
- WFDC8 (WAP four-disulfide core domain 8)
- XK (X-linked Kx blood group antigen, Kell and VPS13A binding protein)
- ZC3H7B (zinc finger CCCH-type containing 7B)
- ZFAND5 (zinc finger AN1-type containing 5)
- ZNF512B (zinc finger protein 512B)
- ZNF816 (zinc finger protein 816)

Down-regulated or lower (152):
ABCA5, ABCA6, ABCG1, ABHD2, ACSBG1, AIMP1, ALX3, AMACR, AMDHD2, AMIGO2, ANKRD55, ANO2, ANXA11, APEH, AQP1, ARHGAP25, ARHGAP28, ARID5B, ARPC2, ATG9A, ATRX, ATXN7L1, AUH, AUP1, AURKA,
BAZ2A, BBIP1, BCR, BHLHE40, BICD2, BLZF1, BMP7, BNIP3L, BOP1, BSPRY, C2, CA12, CA4, CACYBP, CALM1, CALU, CAMK1G, CARMIL1, CASP3, CCDC106, CCHCR1, CCKBR, CCL18, CCL5, CCN2,
CCND3, CCT8, CD63, CD84, CDC23, CDC25B, CDC42BPA, CELF2, CENPC, CENPM, CEP83, CGGBP1, CHIC2, CLDN7, COPS7A, COPZ2, CORO1A, CREB3L1, CTF1, CYLD, CYP27B1, CYP2D6, DAXX, DEPDC5, DNAI2,
DNTTIP2, DOC2B, DOK5, EED, EEF1D, EHMT1, EML3, ERAP1, FAM149B1, FAM162A, FCHSD2, FDFT1, FKBP4, FOXJ2, FPGS, GMPPA, GNA12, GOSR1, GP2, GPR65, HCG4B, HDAC6, HDGFL3, HEG1, HIP1R,
HKDC1, HNRNPH2, HNRNPH3, HROB, HS3ST1, HSP90AB1, HSPH1, ICAM1, IFNA2, IGF2BP2, IL6, INPP1, IPO13, JMJD6, JPT2, KIF14, KLF9, KLHL21, LYRM1, MAP3K4, MELK, MMP1, MTERF3, MVB12B, NNT,
NOS3, NREP, NRIP1, NUDT21, OR2W1, OXCT1, PSMD2, PTPRK, PUM2, RAC2, RHOV, RXYLT1, SESN1, SFN, SH3BP5, SMNDC1, SOX11, STAT3, STAT5B, STX1A, TIMP2, TMCO1, TMEM109, TP53, UBE3C,
XYLB, ZNF586

Gene set: CPC019 PC3 6H-BRD-K17953061-10.0
